Organism: Homo sapiens
Source: Enrichr library RummaGEO DrugPerturbations 2025
Set type: genes differentially expressed after treatment with a drug or compound
Resource: https://rummageo.com/

Up-regulated or higher (953):
CHMP4C, LMNA, C17orf75, TRIB2, SNX19, PRKAR2B, STAT5B, HTR1F, FAM117A, SLC30A10, LRP12, WNT5B, RNF138, MTMR2, ACTR3B, GAB3, ZNF30, OSBP2, HDAC4, ZNF721, PRPF38B, ESS2, LRRC42, RHOC, TBC1D3I,
OR52D1, ABCF3, ZFPM2, MAN1A1, STRBP, FLOT2, ZNF717, VANGL2, CDHR1, SDE2, ADAMTSL4, NIPA1, KLHDC10, SLC25A42, ZNF74, CCT2, TRIM41, SEPTIN8, BTG2, GAS2L1, CTCFL, PITX3, OBSL1, ZNF385A, PDE3B,
NANOS3, WT1, FBH1, TRDN, USP14, TUBAL3, GOLGA8A, UBE2L3, IQSEC2, CLDN7, GLYR1, DUSP12, SPATA33, LUZP4, RDH13, TVP23C-CDRT4, NUDT12, AAAS, DNAJC6, MARVELD1, UAP1, SLC31A1, ZNF512B, AMFR, AFMID,
MICAL2, STK40, CCDC71L, OSBPL9, HSP90AB1, KLF3, PAQR9, UROD, MTHFD2L, PEG3, RPUSD4, DBN1, ZNF440, KCTD3, MRPL30, DDIT4, PLA2G12A, SDC3, TBCCD1, ENTREP3, TPGS2, LOC102724560, CYB5R1, STAM, GSE1,
CKMT1A, ELL2, MEF2C, CYB561, GAGE12J, IKZF4, EPS8L1, AIFM2, PSMC3, MRPL49, SLC7A8, CT55, ZNF418, GCSAM, PDLIM1, ITM2A, ACCS, GABRQ, TCEAL9, LRRC61, LUC7L2, CMBL, WASL, ERBB2, ZNF572,
HIRA, CRYZ, CCHCR1, DMTN, SKP1, MAPK11, KCNC3, PIEZO1, KRABD1, FREM1, CTPS2, STAT5A, OPLAH, ISOC1, MPC2, HES2, MLLT10, CTSL, MRPS33, ZNF215, RPS6KB2, IER5, HMGCS1, TP73, SVIP,
SMIM30, ZFP30, SUPT4H1, EXO1, KIF21A, HNRNPLL, RNF5, TXNIP, MRPL10, INHA, APOC1, YES1, NPLOC4, MLXIP, ZDHHC1, LAPTM4B, ICAM2, IGF2BP2, TACR1, B4GALNT1, CENPT, LDLRAP1, TSPOAP1, RNF121, PDE4DIP,
RFESD, APOL2, EIF4B, CAVIN2, DOLPP1, EMC3, H3C7, EPCAM, TNNI3, ZNF280A, MAGEA2, SLC26A11, ELAPOR2, ZNF544, TCP11X2, IFITM1, TMEM63B, MBOAT2, AP2M1, MED24, NRSN2, MYH10, DPM2, WSB2, SRD5A1,
SIRAL1, VPS25, RCL1, PTPRH, PTDSS2, NFE2, GALM, PRR16, NEBL, KIF20B, STXBP5, AP2B1, ZNF112, C19orf67, H1-5, CHST2, GABRE, LRP6, TK1, EPOR, RAB6B, PIM2, CYREN, TRIM39, C19orf84,
POGLUT2, MAPK1, RTKN, MRPS21, OR51B5, TMEM37, FAM124B, SH3GL3, SACK1A, MAGEB2, TEAD4, AGK, PLXNA3, MRPS16, EMC10, TEKT4, SCAND3, FECH, RNF10, TPMT, PPM1F, MVD, ATP8B2, PHF13, SNX9,
DHRS2, ASH2L, JUP, TRAF4, SLC6A8, PTGFRN, TANK, IPO7, FAM241B, LRRC8E, STAMBP, CDKN1C, PRMT6, PRDX5, LTK, PGGHG, EZH2, RAB3IL1, MAGEC2, MAGEA6, PLBD1, LPL, KDELR2, LLGL2, BSDC1,
EEF1E1, PRPS1L1, TUBG1, C12orf56, TMC6, SLC2A8, TRAP1, STRIP2, DNAJA1, RIDA, VWDE, CD81, PABPC4, NOL9, MUC1, USP15, ZIC5, EZR, PALM3, KCNK1, REDIC1, SHC2, ZNF391, PGAP2, SLC25A4,
LINGO1, TMEM14C, KCNH2, SLC40A1, TES, TC2N, DUSP21, OR51I1, DGCR8, ZNF329, SPTA1, PPP1R16B, RFPL4B, MPZL1, NSUN2, SLC22A23, FAM184A, EEIG2, HOXB3, ANKS3, NAXD, DNAH14, SYNGR2, SOCS2, DNAJB1,
CFAP298, PCSK1N, RBPMS2, MUSK, PIGU, BAHD1, RBM28, DDX53, ANP32B, PCYT1A, DES, RSRP1, UNC5B, TNFRSF10A, NCOA3, TAS1R1, SGPP1, UFD1, RIPOR3, MCAM, ASAP3, PRMT5, POLR3K, DLC1, DOLK,
PKP4, NDUFA10, CPED1, CNKSR3, HDDC2, TRMT2A, QPRT, ADAMTS3, EGLN3, HEY1, GOLGA2, METTL25B, GNL2, DUSP9, CRYBG2, CYP51A1, RINT1, CMTR1, TRIM58, VEGFB, DMWD, ZAR1, FURIN, LZTS2, RAI14,
MOV10, ZNF22, SUSD1, MAPK15, CHPT1, ZNF501, GRID2, EIF1, CLIC2, ALDOC, UBC, ZNF502, TTLL12, SLC35F2, NDUFV3, CD163L1, TRAPPC6B, PCDH1, BLVRB, GALNT5, OTUD5, AIF1L, UGCG, PGR, HFM1,
RHOT2, ZNF322, ZNF239, PSMD9, H2AC25, NHERF2, ECHDC3, DCAF6, PITHD1, SLC25A37, SLIT2, ETF1, SLC6A19, SLC25A39, TMEM209, ATP1B2, PTH2R, HDAC7, SERPINF1, APOBEC3C, TUBB6, MARS1, JAG2, ABL1, RHAG,
ATPAF1, DLAT, SLC25A25, ABO, PICK1, CDK11A, SPTB, PLCD1, SPMAP2L, CSNK1A1, H2AC11, DOK7, BCL2L1, GDF15, NDUFA5, GGT7, MINDY4, KCNH5, PCDHA4, GRTP1, PHF19, SLC2A1, SARS1, ATP7A, ARHGEF12,
GALNT12, CDC6, TCEAL4, NECAB3, AGPAT1, NCAM2, LDHD, ICAM5, MCUR1, ADPRH, ANGPT1, CAND2, H2AC19, HOXB8, MIMS2, ELP6, ADORA2B, FAM53C, COL18A1, SPOUT1, SSX2IP, NBPF4, TFPI, GFER, AQP10,
NMD3, SACK1H, NCALD, RHOXF2, CAMSAP3, NLRP4, RDH10, NUP62CL, MEIS2, KLF1, MNX1, PITX1, PARG, STK25, PSMD5, CYSTM1, ANKMY2, TSPYL1, PHLDB1, THAP7, PSTPIP2, NMT1, SPAG5, EI24, FUNDC2,
COG4, PDE4A, SAR1B, FBXO17, MFN2, TMEM161B, BYSL, MRPL40, ARRDC4, KCTD2, PTPRS, ZNF467, SNCG, SDCBP, REEP6, CHD7, HSD3B7, SNTA1, SPATC1L, CLPTM1L, MAGEA12, ZBTB38, PSMD2, TACO1, GFM1,
TMEM41A, PSMC2, TRAFD1, TMEM150A, ZNF311, PLCL1, RTL10, SPHK1, LIN28B, DGCR2, NYNRIN, ZNF485, SDSL, WDR35, GPR158, ARL15, SNAPC5, ISYNA1, DPH5, NDFIP2, SHB, GYPB, WNK4, GMPR, FAXDC2,
SLC12A7, ELP2, WARS1, NOTUM, DUS4L-BCAP29, SLC35A4, SSX2, MCM10, TPST2, SESN2, CTAG2, ZNF586, NEFH, PSMA5, CIZ1, RWDD1, BEX4, ZNF496, CHRD, POLR3E, GPRIN1, C22orf39, ZFPM1, CSNK2B, IL23R,
SLC25A51, CDC42BPA, INTS11, RFC4, OAT, SYNGR3, TIMELESS, ERAL1, TFRC, EPHX2, KATNB1, SMOC2, CASS4, GBA2, HOXB4, MOCS2, MAP1LC3B, AHSP, RNF157, ABHD16A, HBB, SLC13A3, DNAJC9, TMBIM1, KDF1,
TFDP2, ASAH2, ECI2, TRO, TCF7, SLC29A2, IL40, GSPT2, IQSEC1, PLEKHA5, MAGEA9B, IGSF11, ZC3HC1, GNB1L, DYNLL2, EHBP1L1, OR51B4, GADD45A, TRAPPC4, PRKAB1, UBL4A, CAPZA2, TMEM253, ZNF620, PRKD3,
CELF1, FOXL2, TNXB, SSX1, ATF7IP2, KCMF1, BRD2, TUBB, PPP1R14A, H2BC11, CXCL3, PEMT, ESPN, CBFA2T3, LDB2, MACC1, ADIPOR1, PASD1, TMUB1, CT45A10, DNMT3B, HS3ST3B1, TSPAN13, CMC2, SH3BGRL2,
C4orf33, NME3, ATP6V1E1, ZNF426, STAT3, DHRS13, RNF182, RMND5B, TRUB2, DCAF4L2, MYLK3, P2RY1, FGFR3, TUBB2A, PABPC1L, RFC5, CCDC8, CDC45, PIP4K2C, GABRA3, MAGEA3, GSTT1, YDJC, LBP, TUT1,
ABCB8, SAMSN1, ATP7B, SENP5, CDC42SE2, RMDN3, ZNF347, DMD, HDGFL1, LSR, SH3GLB2, HBD, RHOXF2B, CORO1B, USP20, ABHD5, DIRAS3, MED15, GSTZ1, PCSK9, TRPS1, STEEP1, DDR1, GGH, MAGEC1,
NECTIN2, KCNMB3, HMBS, GATA1, RAG1, MTMR9, ARRDC3, COMT, GJD3, SEPTIN9, PPP4R1, MAGEF1, OTUD7B, UGT8, ZNF232, CHCHD3, SEC14L1, SLC6A9, SOX5, TCF15, TNNT1, PRSS21, NQO2, CCND3, GATA2,
SPTBN2, NR2F2, RAPGEF6, PRDX2, LAMA5, CSAG3, GATAD2A, MAPRE2, AKR1C3, EGLN1, TBC1D3D, ANAPC10, MAFA, GNAI3, MARCKSL1, REXO2, CCDC78, DHX38, SLC38A5, NCKAP1, ATF6, SSX2B, LARGE2, GATA5, PICALM,
FGF13, THRB, CLDN12, MTSS2, TMEM98, SEC24C, CRISP3, CPNE7, SHISA8, CRKL, BMS1, FSCN1, CA1, CA8, PTP4A3, MARCHF8, C6orf47, MYEOV, FOXO4, KIAA0040, SERPIND1, FRRS1, RNF14, HEPH, OSR2,
ZBTB10, TRIM26, FAM171A1, SLC25A14, ARVCF, BIRC2, KRT19, EPB41, PPDPFL, ZEB1, CLCC1, ETV1, BMP2K, H2AC6, DMAP1, ISL2, HPGD, CDH24, SWI5, DDB1, UBAC1, MLF1, CARHSP1, CT45A8, RANBP9,
SHTN1, HMGA1, CAPN1, KMT5A, PARP12, LEF1, CENPX, H2BC4, CKB, KLK1, PPP1R15A, SLC35G1, PFKM, NLRP1, TIPARP, MDK, RHPN2, MICALL2, SLC44A5, EXOC3L2, RNF145, ZNF711, WASF3, SHROOM1, PAIP1,
CTAG1A, KLF11, FAM241A, ABCF1, ERMAP, BAIAP2, SP6, BAG2, SLC4A2, CDC42EP1, PPIL2, BCAR1, SMIM29, SMAP2, TFAP2A, SH2D1A, SPATA31C2, NPRL2, AQP3, TMOD1, PCDHB16, NHSL3, SERPINA5, ZFTRAF1, CCDC169-SOHLH2,
STEAP1B, SORT1, TRIP6, UQCRQ, DMPK, PPP2CB, TAL1, AKR1E2, CCDC120, ST3GAL2, PHGDH, BEND7, GOLGA1, NT5C3B, PARD3B, A2M, GNL1, PWP1, SAGE1, DVL1, TTC7B, NYAP2, ST6GALNAC1, SGMS1, RTL8C,
MKS1, C19orf25, TOP3B, TFR2, PLXNB2, TANGO2, CCDC47, COQ4, GYPE, B4GALT2, POPDC3, PAX9, PAGE2B, PLEKHH3, HIC2, TAC4, CDC14A, LZTR1, TBX18, TEDC2, NDN, SOD3, IFI27, ENPP3, SIX5,
AMHR2, FAM3A, DHRS11, C6orf89, SLC25A21, LEPROT, HS3ST3A1, TENT5B, HAND2, SEPTIN11, GMPPA, TCEAL1, MAGEB1, UBXN10, BCL6B, SUOX, DUSP13A, CORO1C, H4C15, FBXO7, NOSTRIN, PRDX1, LMTK3, CLCN3, ANXA1,
TOB1, ZNF777, NAMPT, ZMYND8, AP3M1, C5orf63, MTHFR, SMAGP, ABCA7, HOXB7, MARCHF6, EME2, ZIC2, YOD1, BIRC5, HOXB2, ABCB6, PKN3, TMEM9, SH2D3A, ZNF282, BRD8, APLNR, HCN3, FAF1,
ADD2, GRAP2, SEPTIN5

Down-regulated or lower (1111):
ABCC2, ABCD1, ABHD10, ABHD17C, ABR, ABRACL, ABTB3, ACAA2, ACAD11, ACAP1, ACD, ACOT11, ACP3, ACSL1, ACSL4, ACSL5, ACSS1, ACTN1, ACTR3, ACTRT3, ADA2, ADAM10, ADAM15, ADARB1, ADCY4,
ADCY8, ADCY9, ADGRA2, ADGRE2, ADGRE5, ADO, ADPGK, ADSS2, AGAP2, AIF1, AK2, AKNA, AKT3, ALAS1, ALDH18A1, ALPK1, ANKLE1, ANKRD10, ANKRD13D, ANKRD27, ANKRD28, ANKRD33B, ANKRD44, ANP32A, ANP32E,
ANPEP, ANTXR2, ANXA6, AOAH, AP1M1, APH1B, APLP2, APMAP, APOBEC3B, APOBR, APOL6, APP, APPL1, ARGLU1, ARHGAP1, ARHGAP15, ARHGAP17, ARHGAP20, ARHGAP23, ARHGAP27, ARHGAP30, ARHGAP4, ARHGAP45, ARHGDIB, ARHGEF1,
ARHGEF10, ARHGEF17, ARHGEF18, ARHGEF2, ARHGEF40, ARHGEF6, ARID5A, ARL6IP5, ARL8B, ARPC2, ARPC5, ARRB1, ARRB2, ARTN, ASAH1, ASB2, ASIC1, ASS1, ATF6B, ATG16L2, ATG7, ATP2A3, ATP6AP2, ATP8B3, ATXN3,
B2M, B3GNT2, B4GALT5, BAG5, BAHCC1, BBX, BCKDHA, BCKDK, BCL2, BCL2L11, BHLHE40, BNIP2, BOLA1, BORA, BPI, BPNT2, BRI3BP, BTBD1, C11orf21, C1GALT1C1, C1orf162, C1orf198, C1orf21, C20orf96, C2orf69,
CABLES1, CABLES2, CACNB3, CAMKK1, CAP1, CARD16, CARD8, CARS2, CASP4, CCDC146, CCDC150, CCDC92, CCL1, CCL2, CCN3, CCNG2, CCNJ, CCPG1, CCR1, CCZ1B, CD276, CD300LB, CD300LF, CD33, CD36,
CD37, CD38, CD4, CD44, CD47, CD68, CD69, CD82, CD99, CDADC1, CDC25B, CDC42EP3, CDC50A, CDCA7L, CDHR4, CDIP1, CDKN1B, CDON, CEACAM21, CEACAM4, CEBPG, CELF2, CELSR3, CEP164, CEP41,
CEP78, CERK, CERKL, CERS1, CERS6, CHAMP1, CHCHD7, CHCT1, CHD3, CHPF2, CHRFAM7A, CHSY1, CIDEB, CIRSR, CKAP2, CKAP4, CLDND1, CLEC12B, CLEC1B, CLEC4D, CLN6, CLSTN1, CLTCL1, CLYBL, CMTM3,
CNIH3, CNOT9, CNPY4, CNTNAP4, COL4A2, COLGALT1, COLQ, COMMD3-BMI1, COPG1, COPS2, COQ2, CORO2B, COTL1, COX8C, CPNE1, CPNE2, CPT1A, CPT1B, CRACDL, CRNKL1, CRTAP, CRTC1, CRYL1, CSF2RB, CSGALNACT2,
CSRP1, CSTA, CTDP1, CTNNB1, CTRC, CTSA, CTSC, CTSS, CUL4A, CXCR2, CXCR3, CXorf38, CYBRD1, CYP4V2, CYRIB, CYTH4, DAG1, DAGLB, DARS1, DBI, DCAF1, DCK, DCTN1, DCUN1D2, DDB2,
DDOST, DDX60L, DEF6, DENND10, DENND1A, DENND2D, DERA, DGAT2, DGKD, DGKG, DIS3L, DLX1, DNAJC10, DNAJC3, DNAJC5, DNMT1, DNMT3A, DOCK2, DOK3, DPP8, DPYSL2, DUSP2, DUSP4, DUSP6, DYNC1I2,
DYSF, E2F6, EBF4, ECM1, EDEM1, EDEM2, EEPD1, ELMO2, ELOF1, EMC1, EMC2, EMILIN2, EML1, ENTPD6, EOGT, EPB41L3, EPDR1, ERBB4, ERCC5, ERLEC1, ERLIN1, ESCO2, ESYT2, ETS1, ETV6,
EVI5L, EVL, FABP5, FADS2, FAH, FAM111A, FAM124A, FAM81A, FAR2, FBXL16, FBXL3, FBXO41, FCAR, FCGR1A, FCHSD2, FCN1, FEM1B, FGR, FKBP7, FLT3, FMNL1, FNBP1, FNDC3A, FNDC3B, FOSL2,
FPR2, FRY, FUT4, FZD2, GAA, GALNS, GALNT1, GALNT9, GAPT, GBA1, GBE1, GCNT1, GEMIN4, GFI1, GINS1, GIT2, GLB1, GLG1, GLMN, GLO1, GLRX, GLS2, GLUL, GLYAT, GM2A,
GMFG, GMIP, GNA12, GNAI2, GNB5, GNPDA1, GNS, GOLGA8H, GOLGA8M, GOLGA8Q, GOLGA8T, GOLM1, GPC1, GPCPD1, GPNMB, GPR153, GPR180, GPR183, GPT2, GRAMD4, GSAP, GSDMD, GTF2E1, GTF2F2, GTF3C1,
GTF3C3, GUSB, GYS1, H2AJ, H6PD, HACD2, HCK, HCLS1, HECA, HERC3, HEXA, HEXB, HGSNAT, HHAT, HLA-E, HLF, HM13, HMG20A, HNMT, HNRNPUL1, HOMER2, HOOK2, HOOK3, HOXA11, HOXA2,
HOXA3, HOXA9, HRH2, HS6ST1, HSH2D, HSPA13, HSPD1, HTRA1, HYOU1, ID2, IDH1, IDH2, IFFO1, IFFO2, IFNGR1, IFT57, IGF1R, IKBKE, IL10RB, IL16, IL17RA, IL18, IL27RA, IL2RG, IL4R,
IL6R, INPP1, INPP4A, INPP5D, INSM1, INSR, IPO5, IQCE, IRF2BP2, IRF5, IRF8, IRS2, ITGA5, ITGA6, ITGAL, ITM2B, ITPR2, ITSN1, IVD, IWS1, JADE2, JAK1, KAT14, KAT6B, KAZALD1,
KAZN, KCNAB2, KCNE3, KCNH8, KCNK6, KCNN2, KCNN4, KCNQ1, KDM4A, KIAA0232, KIAA0930, KIAA1549, KIF21B, KIF23, KIF5C, KLF13, KLHL31, KLHL6, KPNA3, KRT2, KRT81, LACC1, LACTB2, LAIR1, LAMC1,
LAMP1, LAMP2, LAMP5, LAPTM5, LATS2, LCP2, LEO1, LGALS12, LGALS9, LILRA2, LILRB2, LIMD2, LINGO3, LITAF, LMO1, LMO7, LPAR2, LPAR4, LPCAT1, LPCAT2, LPCAT4, LPXN, LRCH1, LRFN3, LRG1,
LRP11, LRP8, LRRC3, LRRC8D, LY86, LYZ, M6PR, MAGED1, MAGT1, MAML3, MAN1C1, MAN2B1, MAN2B2, MANEAL, MAP10, MAPKAPK3, MARCKS, MARS2, MAU2, MBTPS1, MCM6, MCMBP, MCTP1, MCU, MED4,
MEF2A, MEF2D, MEGF9, MEIS1, MERTK, MESD, MEX3C, MFHAS1, MFSD1, MFSD2A, MGAT5, MGLL, MGST1, MICAL1, MIPEP, MIS18BP1, MLC1, MLEC, MLKL, MMP2, MMS19, MNDA, MOB3A, MOB4, MPRIP,
MRAS, MRC2, MROH1, MRPL44, MRTFA, MS4A14, MS4A3, MS4A7, MSN, MSRA, MSRB3, MSTN, MT1G, MT1X, MTHFD1, MTMR14, MTMR6, MX2, MXI1, MYB, MYC, MYCBP2, MYD88, MYH9, MYO1F,
MYO7A, NAAA, NAGA, NANP, NAV1, NAV2, NBPF3, NBPF8, NCAPD2, NCF1, NCK2, NDRG1, NECTIN1, NEIL3, NEK6, NEK9, NEMP2, NFAM1, NIN, NINJ1, NIPAL2, NISCH, NIT2, NLN, NLRX1,
NOD1, NOG, NOMO3, NONO, NOTCH1, NPC1, NPEPL1, NPTN, NPTXR, NREP, NRROS, NSD2, NSF, NSMAF, NT5C2, NUCB2, NUDCD3, NWD1, NXPE3, OAF, OAS3, OAZ2, OBI1, OCSTAMP, ODAD2,
OLIG1, ORAI2, ORMDL1, OSBPL1A, OSBPL5, OSGEPL1, OTULINL, P2RX1, P2RY8, P3H1, P3H4, P4HA1, PACS2, PARP11, PARP3, PARP4, PARVG, PCCA, PCDH12, PCDHB11, PCDHGA5, PCED1A, PCID2, PDCD4, PDCD7,
PDE4B, PDE6G, PDE7A, PDIA6, PDK3, PDZD8, PECAM1, PELI2, PFKFB3, PGCKA1, PGK1, PHACTR3, PHF14, PHGDH, PHKA2, PHLDA3, PIAS1, PIGK, PIGN, PIK3AP1, PIK3C2B, PIK3R1, PIK3R5, PITPNC1, PKN1,
PKNOX1, PLAA, PLAU, PLCB1, PLCB2, PLCG2, PLD4, PLD6, PLEK, PLEKHB2, PLEKHO1, PLEKHO2, PLP2, PLPBP, PLPP5, PLPPR2, PLXND1, PM20D2, PMS1, PNKD, PNPLA1, PNPT1, PODXL, POFUT1, POGLUT1,
POLA1, POLD3, POLM, POLR1B, POU2F2, POU4F1, PPP1R18, PPP3CA, PPP3R1, PPP4R4, PPP6R1, PPT1, PRAM1, PRC1, PRDM13, PRDM8, PREX1, PRG2, PRKAR1A, PRKCD, PRL, PRMT2IP, PRNP, PROK2, PRR33,
PRRT4, PRSS12, PRSS51, PSD4, PSMA8, PSME1, PSMF1, PSTPIP1, PTDSS1, PTGER2, PTGS1, PTK2B, PTPN6, PTPN7, PTPN9, PTPRA, PTPRC, PTPRU, PVR, PXK, PYDC5, PYGB, PYGL, PYHIN1, PYROXD1,
PYROXD2, QARS1, QRICH1, QSOX1, QTGAL, QTMAN, QTRT2, RAB11FIP5, RAB27A, RAB32, RAB33A, RAB37, RAB39A, RAB7A, RAB8A, RABEP1, RABL2B, RAC2, RAD21, RALB, RAP1GAP2, RARA, RASA3, RASSF3, RBL1,
RBM15B, RBMS1, RCBTB2, RCN1, RECK, RELL1, RETN, RFLNB, RFT1, RFTN1, RFX2, RFX5, RFX8, RGS12, RHOA, RHOBTB2, RHOF, RHOQ, RHOU, RIBC2, RILPL2, RIOX2, RIPOR1, RNASE2, RNASE3,
RNASEH2B, RNF103, RNF11, RNF139, RNF24, RNPEP, RPGR, RPN1, RPN2, RPS6KA1, RPS6KA2, RRBP1, RRM2, RRP12, RSBN1L, RSU1, RTL6, RTN4R, RUFY1, RUNX1, RXRA, S100B, SACK1F, SAMD9, SASH3,
SATB1, SCARB2, SCCPDH, SCPEP1, SDC4, SEC14L2, SEC14L3, SEC16B, SEC23A, SEC23B, SEC24D, SELENON, SELPLG, SEMA3C, SEMA4D, SEMA6B, SEPSECS, SEPTIN7, SERPINA1, SERPINB1, SERPINB10, SERPINB2, SERTAD2, SETD3, SF3B1,
SFXN3, SH3BGRL, SH3BP1, SH3BP2, SH3KBP1, SHCBP1, SHH, SHISA2, SHOC2, SIGLEC10, SIGLEC5, SIGLEC7, SIRPA, SIRPB1, SKAP2, SLAMF8, SLC12A9, SLC16A3, SLC17A9, SLC1A4, SLC22A16, SLC25A12, SLC25A24, SLC25A29, SLC25A30,
SLC25A32, SLC26A2, SLC26A6, SLC26A9, SLC28A3, SLC2A9, SLC38A10, SLC38A12, SLC39A11, SLC39A14, SLC39A6, SLC43A1, SLC43A3, SLC44A1, SLC4A7, SLC7A8, SLC8B1, SLCO4A1, SLPI, SMAD3, SMAD6, SMARCA2, SMC3, SMIM3, SMNDC1,
SNN, SNRK, SNRPB2, SNTB1, SNX18, SNX20, SNX27, SNX5, SOBP, SORBS3, SORCS2, SORD, SOX12, SP100, SPART, SPG21, SPI1, SPNS3, SPRING1, SPRY2, SPTAN1, SQOR, SRF, SRGN, SRPX,
SRSF6, SSC5D, SSH3, SSR1, SSR2, SSTR5, ST3GAL1, ST6GALNAC3, STAC, STAC3, STAP1, STAT6, STAU2, STING1, STK10, STK17B, STK24, STK39, STOM, STT3B, SULT1A1, SUN2, SUPT16H, SYK, SYNE3,
TAFA3, TAGAP, TAOK3, TAPBP, TAPBPL, TARBP1, TAS2R10, TASL, TASOR, TAX1BP1, TBC1D1, TBC1D16, TBC1D2B, TBC1D8, TBC1D9B, TCTN3, TDRD9, TECPR2, TENT5A, TEX22, TFDP1, TGFBR1, TGFBR2, TGIF2, THBD,
TLCD3A, TLE3, TM7SF3, TM9SF2, TM9SF4, TMC8, TMCO4, TMED10, TMED3, TMEM123, TMEM132E, TMEM154, TMEM163, TMEM185B, TMEM229B, TMEM230, TMEM254, TMEM38A, TMEM63C, TMEM65, TMEM71, TMF1, TMIGD3, TMX4, TNFAIP6,
TNFAIP8, TNFRSF10B, TNFRSF14, TNFRSF1A, TNFSF13B, TNRC18, TOP2B, TOR1AIP1, TOX4, TP53INP2, TPCN2, TPD52, TPM3, TPM4, TPRG1L, TPST1, TPX2, TRAK2, TRAM1, TRAPPC11, TRAPPC9, TREX1, TRIM26, TRIO, TRIOBP,
TRMT6, TRPM2, TRPM4, TRPM8, TSLIG3A, TSPAN2, TSPAN3, TTC7A, TTC9, TTYH3, TUBA4A, TUBGCP3, TXNDC12, TXNDC5, UAP1L1, UBA1, UBE2Q1, UBOX5, UBQLN2, UBTD2, UBXN2B, UHRF2, ULK1, ULK3, ULK4,
UNC5A, UNC93B1, UPB1, UPP1, UROC1, USP13, USP4, USP8, UXS1, VASH1, VAT1, VAV1, VAV2, VDR, VGLL4, VIT, VLDLR, VPS16, VPS36, VPS4B, WAS, WDFY2, WDR75, WDR82, WDR90,
WIPF1, WWC3, XBP1, XPNPEP1, XRN2, XYLT2, YWHAB, YWHAG, YWHAQ, ZBTB8A, ZC3H13, ZCWPW1, ZDHHC2, ZDHHC6, ZFP36L2, ZFP92, ZFYVE26, ZHX2, ZMYND11, ZNF251, ZNF260, ZNF280D, ZNF331, ZNF362, ZNF395,
ZNF407, ZNF438, ZNF469, ZNF506, ZNF536, ZNF710, ZNG1B, ZNRF3, ZRANB1, ZSCAN2, ZYX

Gene set: GSE201309 5 V 7 MATRINE HUMAN
Study: GSE201309
